Organism: Homo sapiens
Source: Harmonizome dataset Tahoe Therapeutics Tahoe 100M Perturbation Atlas
Set type: drug perturbation
Association: gene-drug perturbation associations by differential expression of gene following drug perturbation
Measurement: gene expression by RNA-seq

Increased expression (100):
EFNA5 FAM20C SMAD3 PDE4D GPRC5A NAV2 FNDC3B DOCK5 SIPA1L1 PRELID2 ITGA2 AKAP12 RAD51B NAMPT PPFIBP1 BACE2 PCBP2 USP34 EGFR SLC6A6 AGAP1 MCL1 ETV6 VEGFA TGM2
NPC1 MYH9 FAM13A ANKRD36 HIF1A HIVEP2 LOXL2 UACA CDK19 RBMS3 RUNX1 FLNB SDK1 ZNRF1 EHBP1 RUNX2 GYS1 DDX60L DSCAM KLF7 PARP14 ABCA1 IMMP2L YEATS2 PITPNC1
PRKAR1B SRGAP1 RPL3 GALNT2 DST GALNT18 NPAS2 SKAP2 ZBTB20 DYNC1H1 BNIP3 NFE2L1 PTEN HERC4 ADAMTS14 PFKP XRN1 UBR4 GRB10 RERE MAGI2 EEF2 CNOT12 NGLY1 SS18
DPYSL3 ATXN1 FBXL13 HDAC9 ANTXR2 CHD1L MLPH EXOC4 TP53BP1 ZNF638 ADD3 GBE1 TBC1D5 CEP250 HNRNPA1 TEAD1 ARHGEF12 DAB2 GBP2 MACF1 TMTC2 HDAC4 OS9 RHBDF2 TBC1D15

Decreased expression (100):
GAPDH HSPA5 TMSB10 FTL VIM CXCL8 HSP90B1 PTMA ERO1A IER3 RPL35A RPS6 RAB1A TPT1 RPLP1 RPS24 RPLP0 GOLGA4 STC1 RPS19 RICTOR KDM3A RPL32 HMGA1 MT2A
FN1 RPL34 RIOK3 LMAN1 H1-0 PDIA3 MARCKS RPS8 RPS21 EIF1 VDAC1 S100A10 TFPI2 S100A6 NAP1L1 RBM39 TMEM263 RPL12 SOS1 USP3 GNAS RPLP2 CD44 RPL11 RAP1B
MAP1LC3B RABGEF1 WSB1 PABPC1 RPS11 DDIT3 RBPJ RPL23 RPS25 RPS13 HSP90AA1 BTG1 RAB7A LGALS1 RPS29 ARIH1 CANX RPL31 RPL38 RPS5 WAC RPL19 RPS23 UBC B2M
ARID4B RPL36 EPS8 COXFA4L3 PTGS2 PARD3 MAP1B LRRFIP2 RPL28 EGR1 S100A9 MKLN1 MARCHF6 SOD2 YBX1 HILPDA SPAG9 RPS16 ABL2 MAP3K2 GLCCI1 CYP1B1 NPEPPS WDR45B NCOA7

Gene set: Ivabradine (hydrochloride)_NCI-H1792
Ivabradine (hydrochloride) perturbation in NCI-H1792 cell line (Tahoe Therapeutics)
